# IGF1R knockdown 96h HEPG2

Organism: Homo sapiens
Source: Enrichr library L1000 Kinase and GPCR Perturbations
Set type: genes differentially expressed after knockdown, knockout, mutation or overexpression of the named gene
Resource: https://clue.io/

Up-regulated or higher (300):
ACVRL1, ADGRB3, AJAP1, AKT2, ALDH7A1, ALOX12P2, ANP32A-IT1, APOL5, APOM, ARHGAP26, ARNT, ASCL3, ASMTL-AS1, ATG12, ATN1, ATP1A2, ATP8B3, AVPR2, AZGP1, B3GALT1, BCAP31, BDKRB1, BRSK2, BTAF1, C10orf95,
C8G, CA5B, CACNA1E, CAMK2A, CBL, CCN6, CCZ1, CD1A, CD1C, CELP, CEP295, CEP41, CHAT, CHKA, CHRND, CIITA, CINP, CLASRP, CNGA1, CNGB1, COQ8B, CRACDL, CRLF2, CRTC1, CSF1,
CSH1, CSH2, CSHL1, CST2, CYP2D6, CYP46A1, CZIB, DCAF7, DCTN4, DDR1-DT, DECR2, DENND2A, DENND4C, DIPK2B, DLG2, DNAH3, DOCK3, DPP6, DRC4, DRP2, DUSP21, DYM, EFHC2, EHHADH, ELOVL5,
ELP6, EML2, ERCC6L, ERN1, ETFB, EXOC5, F9, FAM20B, FAM215A, FAM76A, FAM90A1, FGF21, FGFR1, FKBP4, FLJ11292, FLJ20712, FRAS1, FUBP1, GABRB1, GAST, GEMIN2, GEMIN8, GFER, GGCX, GIMAP4,
GJA3, GJA5, GJD2, GP5, GPC1, GPLD1, GPR4, GPR50, GPR68, GPR75, GPR88, GRM3, GRM5, GTF2H2B, GTF3C1, GUCY2D, H6PD, HBP1, HCG9, HCRTR2, HNF4A, HS6ST1, HSPA4, HSPB3, ICOSLG,
IDH1, IGF2-AS, IKZF1, IL12RB1, INSIG1, INSL5, INTS9, KCND3, KCNE2, KIAA0509, KIF5A, KIR2DS4, KLHL35, LENEP, LIMK2, LINS1, LLPH, LMAN1L, LMF2, LOC100131298, LOC100131510, LOC220077, LOC647070, LOC92249, LRIT1,
LRTM1, LTB4R, LY6G6E, LYRM2, MAML1, MAPK8IP1, MAPKAPK5-AS1, MASP2, MBTD1, MCF2, MCM3AP, MCOLN1, MINDY2, MIP, MLLT1, MMP17, MMRN2, MSMB, MYBBP1A, MYOM1, NALF1, NEK9, NEU3, NEUROG1, NLGN3,
NPHS1, NPM1, NPVF, NRSN2, NUDT21, NXPH3, NXPH4, OGA, ONECUT1, OR10J1, OR1D2, OR3A1, OR7C1, OSBPL7, P2RX6, PACC1, PCDHA9, PDE6A, PERP, PIGL, PIK3R5, PITX3, PKD1L1-AS1, PLA2G2F, PLA2R1,
PLIN2, PMFBP1, PNMA3, POU6F2, PPBPP2, PPP1R37, PPY, PRKAG2, PTPRN2, PTTG1IP, RAD52, RANBP17, RANGAP1, RAPGEF1, RARS1, RASGRF1, RAX, RBFOX1, REL, RFX1, RGS20, RGS7, RPE65, RPGR, RPIA,
RPL5, RPS8, RRN3P1, RS1, SCN10A, SCN8A, SCRT1, SETDB1, SHBG, SLC10A1, SLC17A1, SLC1A3, SLC24A2, SLC25A42, SLC66A2, SLC6A11, SLC7A10, SLC7A2, SMAD2, SORBS3, SOX1, SPIDR, SQOR, SRR, ST8SIA5,
STRN4, SUPT6H, SYT12, TAOK2, TAS2R3, TASL, TBL1Y, TBR1, TBXA2R, TEX41, TFAP2A, THAP3, THAP9, TLR2, TMEM144, TMEM151B, TMEM74B, TMSB4Y, TNFRSF8, TNNI3, TP73, TRIM16, TRPV5, TTLL5, TUB,
TUBGCP2, UBE2B, UPF1, UPK2, USP46, VPS53, WDR7, WNT3, WNT4, WNT5A, ZC3H7B, ZFAND3, ZIC4, ZNF221, ZNF224, ZNF287, ZNF304, ZNF322P1, ZNF343, ZNF440, ZNF471, ZNF606, ZNF613, ZNF780B, ZNF839

Down-regulated or lower (300):
KLK12, GPR32, TRMO, DEDD, MINK1, PPP1R8, ADGRE5, SNRNP27, H2BC3, NPY2R, ELOVL1, ASB8, AKTIP, SRSF6, KDELR3, TRAV8-3, STX2, SBSPON, CDC42BPA, PIP4K2C, PRUNE2, PPP1R2, LINC00652, RAD54B, TMPRSS11D,
ORC5, POP1, TMEM186, WDR59, OPRD1, SCLY, PLCG1, HDAC7, RPAP3, SLC39A1, SNTB2, RBM15, BMS1, DNAJC12, USH1C, UBAP2, ARPC5, P3H1, SLC25A12, ROS1, CDK13, CCDC134, RPL23A, BTBD7, TNK2,
COIL, IDS, LIMK1, AARSD1, NUP107, CAPN11, FMO6P, NUDCD3, HIF1A, ARAP2, RPL32, EIF2B1, BCO1, PLK4, VCP, EDN1, TYRO3, DNAJC9, VSX1, NAGA, ATF1, NOL6, MED8, LUC7L, OS9,
C11orf21, RPS15A, ZNF75D, ABI2, RNF126P1, DYRK2, RPS10, PIWIL1, PRSS21, CIAPIN1, ZNF557, B3GALT5, GPR45, OR2H2, MSH3, SUGCT, FOXL1, DDX19A, PPFIA4, PARN, GYPA, KPNA3, UBXN4, LDHC, CEMIP2,
DCAF8, MPG, CCDC93, CLTC, ZDHHC3, TMEM50A, RSU1, NAP1L1, TIMM8A, PPIA, FGF3, RAB5A, ARHGEF11, RPS20, PUS7L, RPL41, FASTKD2, PSME3, NME1, RAD51, RPS4Y1, METTL3, P3H4, TAF5L, RPLP0,
TEX10, ZNF550, SLC26A10P, TUSC2, PHF2, EEF1A1, CHCHD3, LMX1B, PLXDC1, MPZL1, LMCD1, KCTD2, TRIB1, UTP18, ATP6V1G1, CDC14B, TLL1, ZSCAN16, DNM1, NDUFAF5, PPM1D, SLC34A2, FBXO42, GIPR, CAT,
KLF6, LINC01565, UBFD1, COL19A1, ADAMTS6, SNRPF, CCDC25, TAS2R9, M6PR, THNSL1, ICAM1, XPA, LOC57399, MKRN7P, BORCS6, TUBD1, LRRC14, BTK, TUBA3D, CORO7, CEACAM3, PPP2R5A, TMEM43, ANKRD40, KRTAP5-9,
CLUHP3, DNAJC8, RANBP10, SGCD, EDNRB, MTNR1B, FGF8, VASH2, SLC18A1, NACA2, EMP1, SHOC2, GTF2F2, SIX5, IL24, CUEDC1, HCN2, CHST3, RPS21, CDC42, UBL4A, NIN, TIMM23, TPD52, RPL7A,
GRHPR, TOP3A, B4GALT2, TEAD3, TMEM238L, TMEM80, MROH9, PFKFB2, HELZ, CROCCP2, EXOSC9, PLPPR2, REEP5, ZNF174, EIF4G2, ERMAP, NUDT7, SLC4A2, LRRC8E, HERC4, CLIP4, EIF1, PPT1, SPAG9, GIPC1,
B4GALT1, FOXC2, BBS7, WAC, CXADR, GUCA1B, RPL27, PIK3CB, DDX50, MRTO4, IFI35, PSMD11, SMG7, GBA1LP, MYLK3, OPA1, AP5S1, SERGEF, SNRNP70, IL32, GYPB, TMEM11, PTGDR, SLC1A5, COX11,
CDC25A, DLEU1, RPL22, CD36, CFL1, GLRA1, RPS23, FAM149A, KRT19P2, ST8SIA2, SMIM2, GMEB1, IKBKE, AZI2, PIGF, LDAF1, KIAA0040, COA1, EPHX3, AOC2, AAR2, RPLP1, TASP1, NKX6-1, ICMT,
CDC27, SPDL1, CHD8, RPS18, MYD88, RPL30, PRSS22, ST8SIA4, PPP3CB, MTHFSD, GP6, NMI, COQ10B, TRIB3, TIMM10B, SMG5, DHRS1, TRIM68, HOXB3, SNRPD1, METTL13, OXA1L, LARP4, ARHGEF2, NSF
